Belumosudil (mesylate)_SK-MEL-2
Homo sapiens, Harmonizome dataset Tahoe Therapeutics Tahoe 100M Perturbation Atlas

Belumosudil (mesylate) perturbation in SK-MEL-2 cell line (Tahoe Therapeutics)

Set type: drug perturbation
Association: gene-drug perturbation associations by differential expression of gene following drug perturbation
Measurement: gene expression by RNA-seq

Increased expression (100):
- HSP90AA1 (heat shock protein 90 alpha family class A member 1)
- FNDC3B (fibronectin type III domain containing 3B)
- HSP90AB1 (heat shock protein 90 alpha family class B member 1)
- NLGN1 (neuroligin 1)
- NRG3 (neuregulin 3)
- DST (dystonin)
- PFKFB4 (6-phosphofructo-2-kinase/fructose-2,6-biphosphatase 4)
- AKAP12 (A-kinase anchoring protein 12)
- NOTCH2 (notch receptor 2)
- MSN (moesin)
- KMT2E (lysine methyltransferase 2E (inactive))
- CENPF (centromere protein F)
- PHF21A (PHD finger protein 21A)
- CFAP20DC (CFAP20 domain containing)
- ENO1 (enolase 1)
- TPM3 (tropomyosin 3)
- SERPINA3 (serpin family A member 3)
- ALCAM (activated leukocyte cell adhesion molecule)
- SMAD3 (SMAD family member 3)
- PKM (pyruvate kinase M1/2)
- PTK2 (protein tyrosine kinase 2)
- BHLHE40 (basic helix-loop-helix family member e40)
- FLNB (filamin B)
- GALNT2 (polypeptide N-acetylgalactosaminyltransferase 2)
- ANGPTL4 (angiopoietin like 4)
- HIVEP2 (HIVEP zinc finger 2)
- RBMS3 (RNA binding motif single stranded interacting protein 3)
- MSI2 (musashi RNA binding protein 2)
- NAV2 (neuron navigator 2)
- BBX (BBX high mobility group box domain containing)
- PHLDA1 (pleckstrin homology like domain family A member 1)
- PITPNC1 (phosphatidylinositol transfer protein cytoplasmic 1)
- KCNQ5 (potassium voltage-gated channel subfamily Q member 5)
- ZMIZ1 (zinc finger MIZ-type containing 1)
- CDK6 (cyclin dependent kinase 6)
- KTN1 (kinectin 1)
- EIF2AK2 (eukaryotic translation initiation factor 2 alpha kinase 2)
- POTEF (POTE ankyrin domain family member F)
- CHST11 (carbohydrate sulfotransferase 11)
- LINGO2 (leucine rich repeat and Ig domain containing 2)
- ATXN1 (ataxin 1)
- EGLN1 (egl-9 family hypoxia inducible factor 1)
- SOX10 (SRY-box transcription factor 10)
- LEF1 (lymphoid enhancer binding factor 1)
- SLC39A11 (solute carrier family 39 member 11)
- SIPA1L1 (signal induced proliferation associated 1 like 1)
- CRYBG3 (crystallin beta-gamma domain containing 3)
- ASCC3 (activating signal cointegrator 1 complex subunit 3)
- PTPRG (protein tyrosine phosphatase receptor type G)
- TANC2 (tetratricopeptide repeat, ankyrin repeat and coiled-coil containing 2)
- FMNL2 (formin like 2)
- WWOX (WW domain containing oxidoreductase)
- SPARC (secreted protein acidic and cysteine rich)
- LSAMP (limbic system associated membrane protein)
- AGAP1 (ArfGAP with GTPase domain, ankyrin repeat and PH domain 1)
- TOB2 (transducer of ERBB2, 2)
- CLIP4 (CAP-Gly domain containing linker protein family member 4)
- MDGA2 (MAM domain containing glycosylphosphatidylinositol anchor 2)
- CHD4 (chromodomain helicase DNA binding protein 4)
- P4HA1 (prolyl 4-hydroxylase subunit alpha 1)
- ROBO1 (roundabout guidance receptor 1)
- CD44 (CD44 molecule (IN blood group))
- KDM4C (lysine demethylase 4C)
- IGFBP3 (insulin like growth factor binding protein 3)
- EYA1 (EYA transcriptional coactivator and phosphatase 1)
- MAML3 (mastermind like transcriptional coactivator 3)
- TMEM51 (transmembrane protein 51)
- RPL3 (ribosomal protein L3)
- NAV1 (neuron navigator 1)
- SLC2A1 (solute carrier family 2 member 1)
- VEGFA (vascular endothelial growth factor A)
- UACA (uveal autoantigen with coiled-coil domains and ankyrin repeats)
- NRP2 (neuropilin 2)
- MYH9 (myosin heavy chain 9)
- AUTS2 (activator of transcription and developmental regulator AUTS2)
- MMP12 (matrix metallopeptidase 12)
- FAM120A (family with sequence similarity 120 member A)
- B2M (beta-2-microglobulin)
- MACF1 (microtubule actin crosslinking factor 1)
- FAM219A (family with sequence similarity 219 member A)
- ZNRF1 (zinc and ring finger 1)
- SLC7A5 (solute carrier family 7 member 5)
- PPP2R3A (protein phosphatase 2 regulatory subunit B''alpha)
- LOC102724023 (glutamine amidotransferase class 1 domain containing 3B)
- NIBAN2 (niban apoptosis regulator 2)
- ITGA2 (integrin subunit alpha 2)
- RAD51B (RAD51 paralog B)
- ACLY (ATP citrate lyase)
- FAM13A (family with sequence similarity 13 member A)
- RUNX1 (RUNX family transcription factor 1)
- PCBP2 (poly(rC) binding protein 2)
- AHNAK (AHNAK nucleoprotein)
- GBE1 (1,4-alpha-glucan branching enzyme 1)
- BMPR2 (bone morphogenetic protein receptor type 2)
- SETD5 (SET domain containing 5)
- TNS1 (tensin 1)
- BNIP3L (BCL2 interacting protein 3 like)
- KIF5C (kinesin family member 5C)
- SLC5A3 (solute carrier family 5 member 3)
- BRD2 (bromodomain containing 2)

Decreased expression (100):
HSPA5, FN1, GAPDH, FMN1, HSP90B1, VIM, EIF1, IMMP2L, RPS3, MT2A, PGK1, CANX, GOLGA4, CXCL8, PPFIA1, TXNRD1, RPL35A, GARS1, TMSB10, FTL, SQSTM1, RPLP1, TPT1, RACK1, TAX1BP1,
SERPINE2, PMEL, HDLBP, IL1RAPL1, HDAC9, RPL38, SMURF2, TPTEP2-CSNK1E, ARL6IP1, ERO1A, NF1, RPL11, LOC112694756, SFTPA2, ERBIN, ACTG1, ABL2, VDAC1, RAB7A, COPB2, RPL12, CLTC, SPAG9, CTNNB1, TP63,
GPATCH8, CALR, BCAS3, ABI1, RPS6KC1, RPL34, RBM39, MON2, EP300, DDX5, SLC25A36, ANK2, KDM3A, NEDD4L, FNIP1, ARF1, DCBLD2, TOR1AIP2, WSB1, COG5, KAZN, RPS23, ATF4, CLINT1, RPL23,
ANXA2, ZCCHC7, TNPO1, CD63, FBXW11, NKTR, SENP5, ARPC2, IARS1, DNAH14, SMYD3, FARP2, STK4, DMXL1, RPL28, RPS29, TSC22D2, RPL36A, PUM2, EPS8, ERC1, HERC4, SCD, PABPC1, RPL32
